Gene set: Differential Expressed Lamb3 Colorectal GSE140792 1
Species: Mus musculus
Database: Enrichr library RNAseq Automatic GEO Signatures Mouse
Study: GSE140792
Set type: genes differentially expressed between conditions of a GEO RNA-seq study

Up-regulated or higher (250):
Abcc3, Acat3, Adam15, Adam9, Agap3, Ahsa2, Alyref, Anapc15, Anapc7, Ankrd13d, Ankrd54, Anxa6, Anxa8, Ap2m1-ps, Apobec3, Arhgdia, Atad3a, Aurka, Banp, Bcar1, Bcl7b, Bpnt1, Btf3, Btf3-ps3, Calm3,
Capns1, Ccdc12, Ccdc50, Ccnjl, Cd82, Cdc20, Cdca3, Cdkn2c, Cfap45, Chd9, Chst14, Clcf1, Cmc2, Cnbd2, Col13a1, Col4a2, Col5a1, Col6a1, Cox7c-ps1, Cpne1, Cyp1a1, Cyp2j6, Dazap1, Dbndd1, Dclk2,
Ddx39a, Det1, Dmap1, Dolk, Dusp14, Efhd2, Epha10, Ephb2, Ess2, Evpl, Ewsr1, Fam222a, Fam229a, Fbxw5, Fgf18, Flt3l, Fmnl1, Fosl1, Foxm1, Foxq1, Frat2, Galm, Gas2l1, Gfap, Ggt5,
Gins3, Gm10074, Gm10167, Gm11405, Gm12346, Gm12799, Gm12934, Gm13237, Gm13602, Gm14277, Gm15604, Gm16209, Gm16345, Gm16581, Gm17031, Gm3150, Gm37103, Gm42451, Gm42715, Gm4332, Gm43555, Gm45070, Gm4751, Gm6061, Gm6158,
Gm7114, Gm7281, Gm7901, Gm8823, Gm9103, Gm9353, Gm9385, Gm9816, Gps2, Gstp-ps, H2ac5-ps, H2ax, Hdgf, Hes1, Hhipl2, Hira, Hmgn2, Hpcal1, Hras, Hspe1-ps2, Hyls1, Idh3g, Igfbp4, Igfbp7, Ikzf5,
Inhbb, Insyn2b, Itgae, Khk, Krt5, Krt7, Krt80, Lamb3, Lrfn4, Lrrc45, Lrrc47, Maneal, Manf, Map6d1, Mat2a, Matn2, Mdga1, Mettl1, Mgat5b, Mif-ps6, Mlst8, Mmab, Mon1a, Mphosph10, Mrps14,
Mrto4-ps2, Msto1, Mthfsl, Mtss2, Mutyh, Naca, Nagpa, Ncoa5, Nherf1, Nherf2, Nr2f1, Nrgn, Nuak2, Nutf2, Nxf1, Oaz3, P4htm, Pcgf2, Pfn1, Phf19, Phf7, Phlda2, Pitpna, Pitx1, Plau,
Plec, Plekhg4, Plk1, Plxnd1, Poc1a, Polrmt, Pou3f2, Ppm1f, Ppp1r10, Ppp1r12c, Pprc1, Prc1, Psme1, Psrc1, Ptgr1, Ptma, Tns1, Rab1b, Rangap1, Rbm14, Rbm8a2, Rgs3, Rhbdd3, Rnps1-ps, RP24-191C23.4,
Rps20, Rpsa-ps1, Rpsa-ps10, Rpusd1, Rrbp1, Rxra, S100a3, Scara3, Sema4g, Sh3rf2, Shisa3, Smad6, Smarcd3, Smg9, Smtn, Sorbs3, Srm, Srp9, Srsf7, St3gal2, St3gal4, Stmn1, Syn2, Tcf25, Tchp,
Tgfb1i1, Tinagl1, Tle2, Tmem222, Tmppe, Tnfsf12, Toe1, Tomm40, Trappc2l, Trir, Trmt2a, Tubb5, Tulp4, U2af2, Ubb-ps, Ube2s, Ubtd1, Ucp2, Zc3h10, Zfp13, Zfp408, Zfp428, Zic2, Zkscan3, Zrsr2

Down-regulated or lower (249):
Actr6, Adamts6, Agl, Ahcyl, Ahi1, AI464131, Ak3, Amd2, Ank2, Ankrd50, Arfgef3, Arid5b, Armcx2, Arrdc3, Atp5po, AW554918, B3galnt2, BC048403, BC068281, Bhlhe40, Bmp6, Bnip3, Bnip3l, C9orf72, Cacnb4,
Ccdc68, Ccng2, Cemip, Cep135, Cldn7, Col4a5, Coxfa4l2, Cpne3, Crebrf, Csgalnact2, Csmd3, Daam1, Ddit4, Dennd2c, Dennd6a, Dixdc1, Dnah11, Dpy19l2, Dsp, Dtwd2, Dusp1, Dusp16, Dusp5, Efr3a, Egln3,
Ercc5, Ern1, Errfi1, Fam13a, Fam171b, Fam234b, Fermt1, Fhip1a, Fosb, Foxo3, Foxp2, Fsd1l, Fyb1, Gab1, Gdpd1, Gja1, Gk, Gk2, Gm10134, Gm11625, Gm11779, Gm11862, Gm13337, Gm13416, Gm14269,
Gm14783, Gm14784, Gm16205, Gm17181, Gm17791, Gm18599, Gm19965, Gm20432, Gm20517, Gm20537, Gm3555, Gm4202, Gm45234, Gm4895, Gm4973, Gm5043, Gm5456, Gm5865, Gm6180, Gm7823, Gm9240, Gm9517, Gnal, Gpr155, Gprc5a,
Hbp1, Hivep2, Hk2, Hlcs, Homer1, Ift70b, Il17rd, Il1rap, Inhba, Insr, Ipmk, Itga2, Josd1-ps, Kalrn, Kctd12, Kdm1b, Kdm3a, Kdm5b, Kif13b, Klf11, Klf15, Klf5, Klf6, Klf7, Klf9,
Klhl24, Ldlrad3, Limd1, Lipa, Lox, Lrif1, Ltbp1, Lysmd3, Mast4, Mcl1, Mdm2, Metrnl, Mib1, Mpzl2, Msi1, Mxi1, Ndnf, Ndrg1, Nedd1, Nipa1, Npas3, Nr1d2, Nr4a1, Nr4a2, Tec,
Nrg3, Nyap2, Olig2, P4ha1, Pakap, Pam, Paqr3, Pcdh18, Pcmtd1, Pcmtd2, Pde4b, Pde4dip, Pdk1, Pdp1, Pex5l, Pfkfb2, Pfkfb4, Phgdh, Piga, Pik3c2a, Pla2g4a, Pld1, Plekhf2, Plekhh1, Plscr4,
Pof1b, Polr3g, Pou3f4, Ppfia4, Ppp1r3b, Prkaa2, Pros1, Prr14l, Prrg1, Ptch1, Ptgs2, Pthlh, Ptprr, Rab11fip1, Rad21l, Rasef, Rb1cc1, Reln, Rex2, Rhob, Rhpn2, Riok3, Rora, RP23-116P5.1, Sav1,
Scamp1, Sgk3, Shroom3, Sinhcaf, Slc12a6, Slc17a5, Slc1a1, Slc25a22, Slc25a36, Slc38a2, Slc6a6, Slitrk6, Snx16, Stc1, Syt1, Tbc1d32, Tbc1d8b, Tcaf1, Tcaf2, Tent5a, Tmcc3, Tmem117, Tmem154, Tmem164, Tmem67,
Lcp1, Tpd52l1, Trim9, Trp53inp1, Trpc7, Tut7, Txnip, Usp40, Usp53, Vldlr, Wdr17, Wdr48, Zbtb33, Zbtb41, Zbtb5, Zfp1007, Zfp12, Zfp292, Zfp389, Zfp426, Zfp942, Zkscan5, Zmym2, Zswim5
